Organism: Homo sapiens
Source: Enrichr library LINCS L1000 Chem Pert Consensus Sigs
Set type: genes differentially expressed after treatment with a drug or compound
Resource: https://maayanlab.cloud/sigcom-lincs/#/Download

Up-regulated or higher (244):
HBB, NAV2, HSD17B11, TTC39A, CDKN1B, ERBB3, LDHB, MICAL1, CYFIP2, PAPSS2, CEACAM5, CHEK2, HOXA5, MX1, KLRK1, FABP5, IFIT1, KRT20, WFDC1, ATP5F1D, CCNF, CLIC3, RNASE1, SCNN1A, SPIB,
RPL36, CD19, JOSD1, BLNK, SCUBE2, FBXW12, IRF7, CIT, LY6E, ACAA2, AKR7A3, CRABP1, MCOLN1, RNFT1, ZNF611, ARMCX1, CD22, PAX5, CLDN3, CAMK2N1, MFAP2, TSPAN4, IFIT2, CD48, MBP,
NBL1, SP110, MEF2C, CD52, GPNMB, SDC1, ENC1, ATP8A1, JCHAIN, NFATC3, FEZ1, BFAR, CYP4B1, STK10, SPARC, ME2, G0S2, AUTS2, SKAP2, CYTIP, DNASE1L3, LPCAT1, MANSC1, CD79A, NR4A1,
HSD17B6, RGS4, SYNPO, ALOX5AP, SDS, ADH1B, STAP2, CAPN3, DDR2, CEACAM6, ZNF160, IL7R, CBX1, ACTG2, CD72, RFTN1, CTNND1, BIN1, DIAPH2, GALNT6, LTF, CSRP1, TRIM44, HOPX, RPA3,
SDC4, ISG15, DNAJA3, SPOCK2, RBBP8, GATA6, CXCL14, GPRC5A, LEFTY1, PDLIM5, SNX11, SLA, USP18, CREB1, PLS1, EPB41L4B, C5AR1, IGFBP4, KCNJ15, NPY1R, IFIT3, S100A9, ENPP4, STK38, RGS1,
CLC, OASL, RAB20, AGTR1, NT5C2, EAPP, IFI44L, COL4A3, ATP2C2, RUBCN, JMJD6, PRR5L, SMC6, NDUFA7, PDE9A, KIF16B, NR2F1, GUCY1A1, LGALS3BP, ANXA3, ADGRG6, CDH3, NOTCH2NLA, SPINK2, GALNT11,
BANK1, ZNF331, MARCKSL1, TCL1A, NGRN, TCTN1, CTBP2, TYROBP, TMEM63A, CEACAM1, TAOK1, ATP5MC2, IFI6, AOC1, MXRA7, HERC5, CFDP1, LSM5, GPR183, CDK18, PIP, TMBIM4, SH3BGRL, FBP1, GBP1,
RSAD2, BCL2A1, HMG20B, SFTPA2, RBM34, ZNF277, KRT17, CORO1A, AREG, TRIM29, BTK, LAPTM5, NR2F2, PEBP1, ACP5, DIPK1A, LSM7, LMO3, KAZN, TREM1, MYH11, CDH1, EIF1AY, ENG, JAG2,
NEBL, CPA3, SCARB2, LXN, OAS1, XAF1, DDX60, BNC2, ICAM2, CRELD2, AQP3, MS4A1, ELOB, HAUS2, PCNA, FCGR3B, AQP1, BASP1, PHF20L1, ALOX5, ANXA6, FARP1, PHACTR2, FN1, HNMT,
ATP6V1D, CDH11, CAPG, DNAJB1, VPS28, NR4A2, PRG2, SAMSN1, ATP8B1, AVPI1, TGFBR2, SH3YL1, DAPK1, IGLL1, TAGLN, AP2A2, CXCL12, THBS1, PBX3

Down-regulated or lower (245):
ABCG2, ADA2, ADAMTS1, ADGRG2, ADRB2, AFP, AHNAK, AKR1B10, AKR1C1, AKR1C2, AKR1C3, ALB, ALDH1A1, ALDH1A2, ALDH2, ALDH3A1, ANGPT2, ANXA5, APOA1, APOA2, APOB, APOC3, ARHGAP29, ARHGEF3, ARL4A,
ASRGL1, ASS1, ATXN1, BEX1, CALM3, CALR, CAPN2, CASP8, CCDC86, CCL20, CCND2, CCR2, CD44, CD99, CDC25A, CDH2, CDK6, CDKN2C, CEMIP, CHST2, CIAO3, CLDN10, CLDND1, CLGN, CLU,
CNN3, CNOT4, COL15A1, CPD, CPE, CRAT, CSRP2, CST1, CST3, CST4, CTNNA2, CTSC, DEFA5, DKK4, DLG5, DLK1, DMD, DNAJB6, DNAJC6, DUSP14, E2F2, ECI2, EDN3, EGFL6, EGLN3,
EIF5, ELANE, ELL2, ELOVL5, EMP1, EMX2, EPS8, ESR1, EXOSC4, F3, FABP6, FAM117A, FAM169A, FBXO28, FGF13, FGFR1, FKBP1B, FOSL1, FOXF2, FZD6, GAD1, GAL, GCH1, GCLM, GLUL,
GOLGA8A, GPC3, GSR, GSTA1, GULP1, HEY1, HLA-DQA1, HMGCS1, HMOX1, HOXB6, HOXC6, HP, HSPA1A, HSPA4L, HSPA8, IARS2, IDH1, IGFBP2, IGFBP5, IL15RA, IL1R1, IL27RA, IL6, IMPA2, KIAA0040,
LEF1, LGR5, LIMS1, LMO2, LPAR6, MAB21L1, MAF, MAFB, MAGEA1, MAGEA12, MAGEA3, MAGEA6, MAL, MAMLD1, MAOB, MATN2, ME1, MEOX2, MID1, MLF2, MME, MMP10, MMP3, MMP7, MPPED2,
MSX1, MT1M, MTUS1, MXRA5, NDP, NFE2, NHERF1, NKX3-1, NLGN4X, NQO1, NR2F6, NUP85, OAT, OSR2, P2RY14, PAGE4, PCSK5, PDZK1, PEG10, PELO, PERP, PI3, PIR, PITPNC1, PITX1,
PLA2G4A, PLCB1, PODXL, PON2, POPDC3, PPM1A, PRKCA, PSMD3, PTGER3, PTPRG, PXMP2, RAB5IF, RAI2, RAP2C, RCAN2, REG1A, REG3A, RELN, REXO2, ROBO1, SAMM50, SCG2, SCG3, SCGB2A1, SCML1,
SEC14L1, SERPINA1, SERPINB1, SERPINB4, SERPINB6, SERPINB9, SLC16A1, SLC1A3, SLC30A1, SLC33A1, SLC39A14, SLC7A11, SMYD2, SOD2, SOX17, SPON1, SPON2, SPRY1, SPRY4, SQLE, SST, SSX1, STAG3, STC1, SYBU,
TBP, TENM1, TFRC, TGFBI, TIPARP, TMOD1, TMPRSS3, TNFRSF11B, TSPAN7, TUBB2A, TXN, TXNL4B, UBE2E3, UCP2, VAMP7, WBP11, WFDC2, YBX3, YES1, ZEB1

Gene set: JAS07-002
